# LJP007 HEPG2 24H-masitinib-10

Organism: Homo sapiens
Source: Enrichr library LINCS L1000 Chem Pert
Set type: genes differentially expressed after treatment with a drug or compound
Resource: https://clue.io/

Up-regulated or higher (30):
EMP3, KCNK3, HMGCS1, TPSB2, CDH3, OAS1, IL32, SERINC3, ENOSF1, NEFH, DAB2, KCNS3, MAP3K5, GATA3, ALDOC, TFPI2, MAFF, CPM, SYNE3, ETV1, ENTPD4, TNFSF10, RUNX1, VCAN, TGFBR3,
FDFT1, ENO2, TPSAB1, GALNT14, ATP1B1

Down-regulated or lower (23):
IGFBP7, MAP4K4, BZW2, ENPP2, WSB1, KCNE4, FEZ2, SCUBE2, KRT4, PTGDS, C2CD5, SPARCL1, CLIC3, ID3, CHST15, IARS2, TFRC, ANPEP, PCLAF, NID1, RAMP1, PLS3, TYMS
